Organism: Homo sapiens
Source: Harmonizome dataset CMAP Signatures of Differentially Expressed Genes for Small Molecules
Set type: small molecule perturbation
Association: gene-small molecule associations by differential expression of gene following small molecule perturbation
Measurement: gene expression by microarray

Increased expression (99):
H4C5 TNFSF18 TJAP1 PPP2R5B INPP4A TNFRSF17 LYZ VCAN ADRB1 NR6A1 SLC67A1-AS KRT83 OASL ERN2 OAS2 OR2B6 IRS2 PDPN BTNL3 SPAM1 GYPC NAP1L3 NEU3 APOL6 MBL1P
UPK3B DNAJC16 HNF4A CXCL8 GPR50 AMPH PPP1R15A NF1 MUSK PEG3 CHRNA2 NHERF2 KLF12 ANKRD2 EFNB3 NRSN2 LYL1 ADGRB1 PMP2 NEK1 NDUFA2 GAL3ST4 GRAMD1C RND1 SLC17A2
CSF1 HCRTR2 BAZ2A SLC12A4 RHCG OR10J1 TRIM3 ADAM11 LYZL6 GRM6 SLC15A1 PTPRD ATP11A TP53I11 TRBC1 SLC1A4 SALL1 MDM2 LOXL3 SGCD CFAP410 STOML1 SPOCK3 NPHS2 CNPY4
IGL SYT2 ALDOB FSHB TRIM10 ZNF197 APOM HBEGF H2BC15 MOGAT2 PCDHGA11 MTRF1L PDE4DIP NR4A2 CDK5R2 GLRA2 RAMP2 IL1R2 IGHMBP2 ITGB7 GIMAP5 C22orf46P CACNG1 ZNF154

Decreased expression (95):
WWC2, MFSD12, CLCF1, QTRT1, PODXL2, STIM1, PMCH, ZBTB6, PIP5K1C, AGBL5, ZNF571, RIGI, SPIDR, PODNL1, TRAIP, CHST10, KIFC1, ZNF136, DRC9, SLC8B1, ZBTB48, FRK, NKX3-2, NPM3, B3GNT4,
SLC38A12, ZNF286A, HIRA, CTAGE9, ANKRD36, CCZ1B, INO80D, GLI3, MATK, ARMCX2, FUZ, PLEKHO1, FKBP10, GSTA4, VEZT, ZNF816, SNX10, DNAJA4, MATCAP2, PACS1, FAM86B1, SIRAL2, STK4, TBR1, HS3ST3A1,
ITGA3, CLCN5, KDM5C, ADCY6, LMNB1, EFNA3, DGAT1, TAF15, LZTR1, SLC9A8, CIDEB, VIM, H1-3, NT5DC3, SLC68A1, LRP5L, UBQLN4, SPINK5, LSM14B, CLIP4, BPGM, VEGFC, ARHGDIB, SGCG, BTF3P12,
BBC3, CYP26A1, FAAH, FOXRED2, ACAD10, PRPH, ZNF787, ZNF606, OCA2, NXPE3, C2orf68, MAP3K6, KYAT1, RPH3AL, BAX, TREM1, CCDC186, IFT140, ZNF211, PC

Set: betaxolol-5669
